# Sonidegib_NCI-H460

Organism: Homo sapiens
Source: Harmonizome dataset Tahoe Therapeutics Tahoe 100M Perturbation Atlas
Set type: drug perturbation
Association: gene-drug perturbation associations by differential expression of gene following drug perturbation
Measurement: gene expression by RNA-seq

Sonidegib perturbation in NCI-H460 cell line (Tahoe Therapeutics)

Increased expression (100):
GAPDH, TPT1, RPS6, RPS12, RPL37A, PSD3, RPS3, RPL7A, RPL19, RPL3, RACK1, RPL31, RPS19, GBE1, PPIA, RPL37, NACA, RPS23, RPS17, DST, RPS8, FTL, RPS25, LOC112694756, RPL38,
RPS13, RPS29, GNPDA1, HSP90B1, TBXT, IGFBP3, RPLP0, TPI1, H1-4, RPL36A, PYGL, RPL11, RPL26, SMOC1, RPL13A, NCOR2, RPL36, RPL8, RPLP2, RPL5, LOC102724023, NDRG1, RPS11, P3H2, WARS1,
RPS4X, EEF2, ASTN2, EZR, HDLBP, AKAP12, PKM, HLA-B, RAD51B, RPL7, STC2, RPS5, PM20D1, SEPTIN9, MYH9, MT2A, RPS24, PPP1R15A, EIF4H, RPL28, S100A10, EFNA5, BZW1, RPL32, LMNA,
SQSTM1, EEF1A1, SLC38A2, SRRM2, RPS27, RPS14, ESYT2, RPS10, MSN, BNIP3, ATP2B1, NHSL1, HERC4, SMAD2, PLEC, RPL30, EGR1, SLC25A6, PLEKHA5, ESM1, CCT7, HDAC4, RPL6, COX4I1, RPL18

Decreased expression (100):
HSPA5, TXNRD1, TMSB10, UBC, CXCL8, GDA, NAMPT, ASPH, PCBP2, NPM1, RPS27A, POTEF, CANX, FN1, LIMCH1, ENO1, TM4SF1, TFPI2, GRAMD1B, CDH11, CYP1B1, SLC7A11, SRPK2, RTN4, TGFBR1,
TNPO1, CTNNA1, COL8A1, MYOF, EIF4A1, AKT3, COL4A5, PRRC2C, SFPQ, NUCKS1, CD55, NALF1, OGA, SEMA3A, HSP90AB1, AHNAK, PARD3, HSPD1, ELL2, HNRNPA2B1, ITGB1, LRPPRC, VMP1, PTMA, RBM39,
MATR3, ARL6IP1, PSMD14, TUSC3, ATP13A3, TOP2A, SPAG9, FTH1, SMYD3, PDIA6, DNAJC5, AKR1C1, SOD2, NEK7, PDIA3, SAMD4A, CRIM1, SPOCK1, SCD, NCOA7, NF1, JMJD1C, DDX3Y, GSK3B, KDM3A,
ZFAND3, PMAIP1, MARCHF6, ANKRD28, ABL2, PLCB4, HNRNPC, GIGYF2, LMAN1, CFLAR, ZEB2, ZNF207, PUM2, PHF20, ANXA5, RBM25, WDR43, ZFC3H1, CARD16, MGST1, XPO1, SRGAP1, ENAH, PTGES3, CERS2
